Gene list: Grainyhead-Like Grhl2 Intermediate Epithelial-Mesenchymal GSE118407 1
Species: Homo sapiens
Database: Enrichr library RNAseq Automatic GEO Signatures Human
Study: GSE118407
Set type: genes differentially expressed between conditions of a GEO RNA-seq study

Up-regulated or higher (250):
AC010970.2, ACACA, ACAT2, ACLY, ACSL1, ACSL3, ACTB, ADAM9, ADAMTS12, ADAP1, ADGRF1, AFDN, AGO2, ALCAM, ALDH1A3, AMOTL1, AMOTL2, ANKRD13A, ANKRD30BL, ANXA1, ANXA2, ANXA3, AP000769.1, ARHGAP29, ASAP2,
ASPH, ATF4, ATP11A, ATP13A3, ATP1B1, ATP6V1A, BCAT1, BHLHE40, BRI3BP, C1orf116, CALM2, CAP1, CAPN1, CAPN2, CAST, CCND1, CCND2, CD24, CD46, CD9, CDC42EP3, CDH1, CDH3, CDKN1A, CEMIP2,
CGN, CLDN4, CLDN6, CLDN7, CLIP4, CLTC, COL4A3, COL4A4, CPED1, CPNE3, CRABP2, CRYBG1, CST6, CTSH, CYP24A1, CYP51A1, DAP, DDAH1, DDIT4, DHCR24, DHCR7, DIAPH1, DSC2, DSG2, DSP,
DUSP10, EEF1A1, ELF3, EMP1, ENC1, ENDOD1, EPAS1, EPCAM, ERBB3, ERO1A, ESRP1, EXPH5, EZR, F11R, F3, FAM3C, FASN, FDFT1, FDPS, FHL2, FLII, FLNB, FOXO3, GALNT3, GALNT5,
GARS1, GIPC1, GJB3, GPD2, GPRC5A, GRAMD2B, GRHL2, HACD2, HDAC9, HMGCR, HMGCS1, HSPA5, HSPG2, IDH1, IDI1, IKZF2, INSIG1, IRF6, ITGA2, ITGA3, ITGB6, ITGB8, JUP, KLK6, KRT18,
KRT19, KRT7, KRT8, KRT80, KRT81, LAMA3, LAPTM4B, LCN2, LCP1, LDLR, LIMA1, LIPA, LITAF, LLGL2, LNPEP, LRATD2, LRRC59, LSR, LSS, LY6E, LYN, MACC1, MACF1, MAL, MAL2,
MALL, MAP2, MBP, MET, MID1, MROH6, MSMO1, MT-ATP6, MT-ND4, MT-ND5, MUC16, MUC20, MUC4, MYH14, MYO6, NAA50, NABP1, NEDD9, NHSL3, NPEPPS, OCLN, OSR2, OXTR, PABPC1, PALLD,
PALM2AKAP2, PANK3, PATJ, PCDH1, PDLIM1, PDLIM5, PHACTR2, PHLDB2, PKP2, PLAT, PPIA, PROM2, PRRG1, PRSS8, PSAT1, QPRT, QSOX1, RND3, RNF144B, RNF187, RNF213, RPS20, S100A11, SACK1H, SC5D,
SCD, SDC1, SEC14L1, SELENOI, SFN, SH3BP4, SH3TC2, SHROOM3, SLC20A2, SLC38A1, SLC38A2, SLC44A2, SPINT1, SPINT2, SPOCK2, SQLE, SSR3, ST14, STARD4, STK3, TAB3, TACSTD2, TANC2, TEAD1, TFRC,
TGM2, THBS1, TIMP2, TIPARP, TJP2, TMBIM1, TMOD3, TMPRSS4, TMSB4X, TNFRSF21, TNFSF15, TRAM1, TRIM16, TRIP12, TSPAN1, UBASH3B, UGCG, UGT1A6, UHMK1, VGLL3, WWC1, YARS1, YWHAZ, ZBED2, ZNF114

Down-regulated or lower (250):
ABCA1, ABCA6, ABL1, ACTG1, ADGRG1, AFAP1, AHNAK2, AKR1B1, AMIGO2, ANK1, ANKRD50, ANXA6, AP2M1, APLP2, APOE, ARAP3, ARRDC3, B4GALNT2, BASP1, BSG, C3, CADM1, CALB1, CAPN5, CAPRIN2,
CAV1, CCDC80, CCDC88A, CD70, CDC25B, CDC42BPB, CDH2, CDK17, CEP170, CGNL1, CKAP4, COL12A1, COL18A1, COL4A1, COL4A2, COL5A1, COL5A2, COL6A1, COL6A2, COL6A3, CRIP2, CTSB, CTSC, CXCL1, CXCL8,
DBN1, DCBLD2, DCLK1, DDX52, DENND5B, DKK3, DOCK4, DPY19L1, DPYD, DPYSL3, DST, DZIP1, ECE1, EEIG2, EFEMP1, EFEMP2, EFNB1, EGFL7, EGFR, EMP3, ENO1, ETS1, F2R, FADS3, FAM167A,
FAT4, FBN1, FBN2, FERMT2, FGF2, FHL1, FHOD3, FLI1, FLNA, FMNL2, FOXN3, FRMD4A, FSCN1, FTH1, FTL, GABRE, GAPDH, GBP2, GDPD5, GLG1, GLS, GNG11, GNS, GOLIM4, GRN,
HEG1, HIP1, HMGB1, HMGN2, HNRNPA1, HNRNPH1, HNRNPU, ID1, IGFBP6, IGFBP7, IKBIP, IL1A, IL1B, IL6ST, INHBA, IPO5, ITGA5, ITGA6, ITGB1, ITM2B, JAK1, KANK2, KIF20A, KTN1, LAMC1,
LIMCH1, LMNA, LOX, LRP1, LTBP2, MARCKS, MARCKSL1, MCC, MME, MMP1, MMP14, MMP16, MMP9, MRC2, MSN, MSRB3, MT-CO1, MT-CO2, MT-CO3, MTRNR2L1, MTRNR2L10, MTRNR2L11, MTRNR2L12, MTRNR2L4, MTRNR2L6,
MYLK, NAMPT, NAP1L1, NECTIN3, NFKBIZ, NIBAN1, NID1, NIN, NR3C1, NREP, NRIP1, NRP1, NRP2, NT5E, NUMA1, OAF, P3H1, PAPPA, PAX8, PDPN, PHB2, PLCB4, PLCD3, PLCE1, PLCG2,
PLK2, PLLP, PLPP3, PLXND1, PMP22, PODXL, PON2, PRKCA, PRSS23, PSIP1, PSMD2, PTPRJ, PTPRS, PTX3, PYGL, RAI14, RBM39, RBMX, RGCC, RHOBTB3, RIN2, RP11-777B9.5, S100A13, SACK1A, SACS,
SDC3, SEC23A, SEMA3C, SERPINE1, SERPINE2, SFPQ, SHC1, SIPA1L2, SLC16A3, SLC20A1, SLC5A3, SLIT2, SMAD3, SOD2, SPARC, SPDL1, SPOCK1, SQSTM1, SRSF5, STK17A, SULF2, SYDE1, SYNE2, SYNJ2, TBC1D8,
TENM4, TFPI, TGFBI, TGFBR2, THSD4, TIE1, TLN1, TLN2, TMEM178B, TMSB10, TNC, TNFAIP2, TNFRSF11B, TNIP1, TNS2, TOP2A, TSC22D1, TXNDC5, TXNIP, TXNRD1, UACA, VHL, VIM, VMP1, ZC3H12A
